Organism: Homo sapiens
Source: Harmonizome dataset LINCS L1000 CMAP Signatures of Differentially Expressed Genes for Small Molecules
Set type: small molecule perturbation
Association: gene-small molecule associations by differential expression of gene following small molecule perturbation
Measurement: gene expression by L1000 assay

Increased expression (73):
1060P11.3, ACAT2, ADGRG1, AHNAK2, ALDH5A1, ALDOC, AMIGO2, ATP2B4, BCL6, BZW2, CDH19, CDK14, CDKN1A, COL15A1, CYP51A1, DCT, DHCR7, DRAM1, EPS8, FADS1, FDFT1, FDPS, FGG, GATA6, GPNMB,
GREM1, HLA-DQA1, HMGCR, HMOX1, ICAM1, IDH1, IDI1, INSIG1, LDLR, LPXN, LSS, LXN, MKNK1, MSMO1, MVP, MYOF, NR1H2, NR4A3, NRCAM, NRP1, NUPR1, OPTN, OSBPL10, PAM, PCP4,
PEG10, PRKD1, PRUNE2, S100A4, SCARB1, SCD, SERPINA5, SFRP1, SGK1, SLC2A6, SNCA, SOX10, SPON2, SULF1, SVIL, TFPI2, TM7SF2, TMEM35A, TRIM2, TSC22D1, VAT1, WFDC1, XIST

Decreased expression (40):
- PTX3 (pentraxin 3)
- CXCL14 (C-X-C motif chemokine ligand 14)
- POLE2 (DNA polymerase epsilon 2, accessory subunit)
- BRCA1 (BRCA1 DNA repair associated)
- TRIP13 (thyroid hormone receptor interactor 13)
- FABP5 (fatty acid binding protein 5)
- CASP7 (caspase 7)
- CLC (Charcot-Leyden crystal galectin)
- PDGFA (platelet derived growth factor subunit A)
- HLTF (helicase like transcription factor)
- BCAT1 (branched chain amino acid transaminase 1)
- RCN3 (reticulocalbin 3)
- USP7 (ubiquitin specific peptidase 7)
- PLBD1 (phospholipase B domain containing 1)
- ID1 (inhibitor of DNA binding 1)
- SUV39H1 (SUV39H1 histone lysine methyltransferase)
- CCNF (cyclin F)
- GINS2 (GINS complex subunit 2)
- CBX1 (chromobox 1)
- PDS5B (PDS5 cohesin associated factor B)
- CENPU (centromere protein U)
- KLF4 (KLF transcription factor 4)
- ARMCX6 (armadillo repeat containing X-linked 6)
- FSTL1 (follistatin like 1)
- CTSG (cathepsin G)
- CDC42 (cell division cycle 42)
- SPARCL1 (SPARC like 1)
- TIPIN (TIMELESS interacting protein)
- SMC4 (structural maintenance of chromosomes 4)
- G0S2 (G0/G1 switch 2)
- RGS1 (regulator of G protein signaling 1)
- TRA2B (transformer 2 beta homolog)
- DTL (denticleless E3 ubiquitin protein ligase adapter)
- MCM5 (minichromosome maintenance complex component 5)
- HERC5 (HECT and RLD domain containing E3 ubiquitin protein ligase 5)
- ANXA3 (annexin A3)
- H2AX (H2A.X variant histone)
- UAP1 (UDP-N-acetylglucosamine pyrophosphorylase 1)
- HAT1 (histone acetyltransferase 1)
- SACS (sacsin molecular chaperone)

Gene set: BRD-K70792160_Akt inhibitor X_A375_24.0_h_24.0_um
